Screen: Increased resistance to virus in BV-2, Virus: Reovirus (strain T3SA+) 100.0 MOI
Species: Mus musculus
Database: BioGRID ORCS
Description: Hit genes represent host factors required for reovirus-induced cell killing
Cells: BV-2 (Microglial Cell Line)
Setup: Virus Exposure, 9 Days, Virus: Reovirus (strain T3SA+) 100.0 MOI
Phenotype: response to virus
Library: Asagio (mouse) (CRISPRn, knockout, Cas9)
Format: Pool, positive selection
Genes scored: 5382
Analysis: STARS
Hit criterion: Score.3 (FDR) < 0.25
Study: Urbanek K (2020), PMID 33087464

Hits (895):
Slc35a1, St3gal4, Cmas, Nans, Srsf1, Rplp2, Rps8, Rpl27, H3c8, Rpl7a, Actl6a, Rps3, Rps6, Rps4x, Pabpn1, Rpl11, Rps23, Srsf2, Hspd1, Rps5, Exosc4, Eef2, Rrm1, Dtymk, Rpl37,
Polr2l, Spc24, Rps18, Eef1a1, Aldoa, Snrpg, Rpsa, Rps15a, Rps2, Rpl24, Asns, Kat8, Wdr82, Slc7a11, Rad51, H3c13, Rpl19, Rpl13a, Neu1, Uba52, Rplp0, Pold1, Snapc5, Rpl32, Atp6v0c,
Rps11, Ctu1, Nutf2, Rps13, Rpl34, Mcm2, BC061237, Polr2g, Sf3b3, Psmd3, Krr1, Rpl31, Ppcdc, Pabpc1, Hus1, Eif6, Anapc11, Nop58, Vars2, Ddx10, Eif3a, Rpl15, Rps29, H2bc22, Rps14,
Nvl, Polr2b, Fdxr, Snrnp200, Psmd6, Mre11a, Nol9, Alg2, Rac1, Rps15, Rps24, Dbr1, Rpl36, Pfn1, Rps27, Cct5, Plcg2, Paics, Rps16, Ndor1, Pes1, Sf3b4, Hsp90b1, Sys1, Eif2b2,
Mcl1, Atp6v1b2, Vars1, Wdr36, Alg13, Rps17, Fbl, Snrnp35, Rps3a1, Actb, Pprc1, Nampt, Sec13, Spin2j, Rpl9, Eif3e, Ikbkg, Gars1, Cdc5l, Polr1e, Strap, Rrp9, Rpl17, Trmt112, Sec61a1,
U2af2, Chek1, Ppil4, Naca, Pelp1, Pkmyt1, Rpl26, Rpl23, Nol10, Rack1, Gapdh, Ran, Gins3, Aars2, Magoh, Rps19, Nsun4, Vps28, Rpl29, Copb1, Hsd17b10, Nme6, Dkc1, Ldha, Rad9a,
Uba1, Rsl24d1, Rrp1, Chordc1, Hnrnpa3, Rpl35a, Supt5, Gins2, Top2a, Snrpd3, Rplp1, Rpl38, Iars1, Dpagt1, Rpl30, Wee1, Psmb4, Tamm41, Zbtb8os, Copa, Snrpe, Cenpo, Hspa5, Cdc20, Shq1,
H2bc11, Clp1, Eef1g, Mars2, Bloc1s1, Ppp2r1a, Ppa1, Tardbp, Nle1, Cpsf6, Mrps34, Ddost, Ube2i, Hcfc1, Pgs1, Ubtf, Ctr9, U2surp, Rpl3, Zfp971, Hmgcs1, Rpl13, Med9, Rpl28, Farsb,
Utp11, Ints4, Nxf1, Xrcc3, Triap1, Cycs, Gnl3l, Scd2, Firrm, Dhps, Gpn2, Ndufab1, Tomm20, Ints8, Nat10, Cdc123, Bard1, Tuba1c, Polr1c, Prmt1, Pop5, H2bc9, Skic8, Ptma, Eif3f,
Gins4, Pop7, Tcp1, Rpl21, Terf2, Mocs3, Smc2, Pcna, Cnot3, Ints11, Sf3a3, Ssbp1, Pelo, Arf4, Mrpl53, Mphosph10, Elob, Xab2, Arl2, Rab7, H2az1, Rpp40, Ftsj3, Cflar, Oxsr1,
LTO1, Ahctf1, Hspe1, Wdr43, Sbno1, Cdc37, Plk1, Sars2, Nsmf, Supv3l1, Speer4c1, Polr2e, Rars2, Ddx41, Fam50a, Snapc4, Psmb1, Txnl4a, Hnrnpk, Bub3, Hmgb1, Lsm7, Rcc1l, Speer4e2, Dnm1l,
Rps26, Ilf3, Actr3, Dhfr, Snrpb, Gm17019, Psmb6, Gtf2h3, Elp1, Utp18, Polr2c, Timm10, Ddx19a, Eif3c, Nudt21, Arpc4, Rrs1, Twnk, Ccnb1, Cct8, Msto1, Tsr2, Rps9, Sacm1l, Zpr1,
Rae1, Psmc4, Btf3, Rpl6, Wdr74, Luc7l3, Rpl37a, Racgap1, Dhx33, Psmd13, Kars1, Snrpa1, Wdr91, Rbm22, Vma22, Cand1, Psmd4, H2ac11, Atic, Bccip, Tcaf3, Wdr83, Aco2, Osgep, Banf1,
Polg2, Pold3, Mat2a, Vmn2r92, Spi1, Cct3, Rpl8, Cops6, Cse1l, Tars1, Rpl39, Cad, Fanca, Mcm3, Ceacam18, Rpl18a, Rps27a, Exosc3, Kif23, Cct2, Upf2, Nol6, Rfc5, Psma3, Gfy,
Rnf168, Mageb3, Pdrg1, Tubb5, Prkx, Snapc3, Urod, Mpi, Slc20a1, Hspa8, Cars1, Ireb2, Rpl10a, Gtf3c5, Ubl5, Sdhd, Get3, Tsg101, Mak16, Vdac2, Orc6, Ccdc174, Klk1, Spc25, H3c2,
H3c1, H3c11, H3c4, H3c3, Dynlrb1, Prc1, Wdr73, Timeless, Ctc1, Speer4d, Fnta, Dcaf1, Psmc1, H4c4, Rpl4, Gm5795, Lrrk2, Eif3g, Adsl, Elp6, Gpn1, Prelid1, Ddx54, Pdcd11, Ptp4a1,
Rpl41, Mrpl57, Polrmt, Gart, Rptor, Irf3, Kif18b, Capzb, Atp2a2, Hnrnpa1, Rps20, Kansl1, Usp5, Nfkbie, Phb1, Ncbp2, Ak2, Rpia, Med20, Yars2, Rnf126, Ppwd1, Lsm3, Haus2, Rangap1,
Polr3b, Krtap4-16, Taf1c, Phb2, Taf8, Stt3b, Nup107, Lsm4, Eif3d, Gmppb, Ikbkb, Umps, Eif5, Cdipt, Rpl23a, Atxn2l, Nubp1, Ddx55, Sbds, Oip5, Prpf38a, Nars1, Rps28, Wdr18, Srrt,
Ppat, H3c6, Vmn2r34, Cpsf4, Prim1, Plrg1, Mrpl32, Ciao2b, Cdh11, Nfyc, Tmem89, Eif2b1, Tubgcp3, Atp5pb, Cdan1, Pgd, Huwe1, Coasy, Uri1, Tcn2, Opa1, Mtrex, Sp110, Ppie, Polr3e,
C8a, Dipk1c, Mrps27, Cox6c, Supt6, Vhl, Polr2d, Ddb1, Tuba1b, Ect2, Tmem218, Rad51d, Nsf, Top3a, Slc25a26, Ddx3x, Vmn1r5, Cct4, Lhx5, Ckap5, Katnb1, Rrm2, Snrpf, Defa39, Uqcc2,
Anxa3, Atl2, Rabggta, Mcmbp, Sdr39u1, Prmt5, Iscu, Isca1, Nup160, Traip, Or4d5, Ppcs, Hyou1, Gnl2, Ppard, Arcn1, Dhx37, Mrps21, Gm3696, Itgb5, Gtf2e1, Pex14, Lilra5, Cyp4a12b, Rfc4,
Rpl5, Naa50, Psmd14, Naa20, Lars1, Jkampl, Eif4a3, Nsa2, Tsen34, Cpsf2, Tcp11x2, Skic2, Cdc23, Prim2, Txn1, Thoc3, Scgb1b20, Gtf2f2, Stk11, Mga, Tpt1, Bms1, Thap11, Tarm1, Mtg2,
Vmn1r220, Ncoa4, Mcrs1, Srsf3, Elp2, Ddi2, Polr2a, Wdr75, Utp20, Rps10, Rbm17, Rps25, Ppp1r2, Mms19, Rasgrp3, Birc5, 2310011J03Rik, Ybx1, Smc3, Polr1f, Zfp91, Bub1b, Nup85, Dut, Gm5862,
Yars1, Polr3k, Timm17a, Pakap, Espl1, D830030K20Rik, Tgs1, Med12, Eif4a1, Cdc7, Ipo7, Rpl14, Prelid3b, Mrps14, Arfrp1, Psmd7, Lhfpl7, Psma4, Lsm5, Ints3, Atp5f1b, Lonp1, Qars1, Fen1, Mars1,
Zc3h18, Nup133, 4930544G11Rik, Ruvbl2, Tfdp1, Riok2, Puf60, Mcm4, Nop56, Esp23, Igbp1, Elp5, Kpnb1, Gm10220, 5031410I06Rik, Snrpc, Polr2i, Pop4, Psma1, Cma2, Fermt3, H3c7, Srp68, H3c15, H3c14,
Chaf1b, Taf6, Rpa3, Atp6v1a, Chmp3, Cbx4, Ssu72, Cenpm, Rtcb, Rbbp6, Rpp21, Amdhd2, Hjurp, Zwint, Pik3ap1, Zfp472, Lsg1, Uqcrc2, Srp72, Cdk1, Nubp2, Or55b10, Abt1, Ddx51, Psma6,
Gne, Zmat2, H2ac8, Rpl35, Pmvk, Nol11, Tmem170b, Wdr5, 9030624G23Rik, Pcid2, Mms22l, Cdc45, Ceacam20, Abce1, Eif1ad, Speer4f1, Gclc, Ube2d3, Sp140l2, Setd3, Gtpbp4, Rad51c, Naa15, Naa25, Atp5f1a,
Atg14, Onecut2, Cap1, Nudcd3, Romo1, Ilf2, Anapc2, Anapc4, Zfp747, Mogs, Fdps, Kif11, Rcc1, Pars2, Xrcc1, Sf3a1, Dhx8, Slc39a9, Tti1, Lsm11, Rps21, Prss33, Gm5082, Psma7, Rhox2a,
Prpf8, Lag3, Smarca5, Numa1, Polr1a, Brf1, Scgb1b3, Pcyox1, Metap2, H4c2, Dnajb6, Mecr, Trim28, Mvk, Nip7, Cdk11b, Or2y1d, Thoc2, Gm9758, Ppp1r8, Chchd2, Dr1, Nelfa, Fam229a, Snu13,
Ptbp1, Or4c115, Abcd4, Rrp12, Topbp1, Pkm, Knl1, Ncdn, Kti12, Rpl7, Dhrs4, Cct7, Polr2h, Grwd1, Dohh, Pramel39-ps, Unc45a, Tomm7, Slc25a28, Urb2, Fam234b, Toe1, Glrx5, Rpl18, Wdr46,
Acaca, Trem4, Nol7, Bysl, Psmd1, Ufc1, Rad50, Polr3a, Cplx3, Isy1, Gm5797, Las1l, Tubg1, Mrps16, Heatr3, Ppfia1, Mtx1, Upk1a, Kri1, Rfk, Eftud2, Pfdn6, Nhlrc2, Cyc1, Trrap,
Aplp1, Dbpht2, Gm4567, Cebpz, Cstf1, Clns1a, Cltc, Emg1, Mrpl13, Noc2l, Hscb, Eif2b3, Mul1, Slc35b1, Noc3l, Zfp975, Dock1, Nuf2, Rrp7a, Actr2, Cdc6, Rps23rg1, Rbbp4, Orc5, H2bc15,
Dctn5, Zfp747l1, Ccnh, Psmb2, Ssrp1, Med10, Mad2l2, H1f4, Or2f1, Myt1l, Xpo1, Gabrr2, Zfp488, Ltv1, Mrpl17, Nars2, Lias, Chmp4c, Ccz1, Zmym2, Armc5, Snx24, Cnot6, Nup62, Slc36a1,
Eprs1, Cyp20a1, Fcf1, 1700018B08Rik, Cybrd1, Adcy4, C1qbp, Abcd2, Psma2, Or6p1, Vmn2r29, Vmn2r46, Itga10, Trappc9, Pfdn5, Rhox1, Tomm40l, Chmp6, Nop16, Tnpo3, Cdc20b, H2ac12, Mrpl20, Heatr9, Manea,
Trnt1, Prpf19, Rtp4, Rpp38, Scaf4, Zfp534, Tnfrsf1a, Or5ar1, Myh9, Gemin2, Taf7, Synj2, Slc1a4, Myh15, Ykt6, Gemin5, Lyrm2, Lysmd1, Nifk, Gm136, Zrsr2, Cox20, Satb1, Slc17a5, Akirin2,
Or10a3b, Ddx21, Ess2, Timm50, Zbtb1, Tmem53, Ing3, Aldh2, Gpc5, Paf1, Vax1, Wac, Strbp, Eif5a, Chic1, Pacsin3, Cpsf1, Ndufa1, Ccl26, Lrrc49
